GSE138001_5_v_4_rorb_mouse
Mus musculus (genes given as human orthologs), Harmonizome dataset RummaGEO Gene Perturbation Signatures

p2 ctl rnaseq one copy gfp knocked rorb locus collected l4 s1 heterozygous mice vs p7 ko rnaseq two copies gfp knocked rorb locus create full collected l4 s1 homozygous mice (RummaGEO, )

Study: GSE138001
Link: https://rummageo.com/term-search?q=GSE138001
Set type: gene perturbation
Association: gene-gene perturbation associations by differential expression of genes across RNA-seq samples from NCBI GEO
Measurement: gene expression by RNA-seq

Increased expression (1171):
AAK1, ABAT, ABCA1, ABCA12, ABCA13, ABCD2, ABHD13, ABHD6, ABI3BP, ABR, ACAP2, ACER3, ACSL4, ACSL6, ACTR3B, ACVR1C, ACYP2, ADAM22, ADAM23, ADAM9, ADAMTS17, ADCY1, ADCY8, ADCYAP1, ADD3,
ADGRA1, ADGRL3, ADGRV1, ADORA1, ADRB1, AGBL4, AGGF1, AHCYL2, AHI1, AHNAK, AJAP1, AKAP3, AKAP5, AKAP6, ALCAM, AMIGO1, AMPD3, ANKRD13C, ANKRD33B, ANKRD34C, ANKS1B, ANO5, ANTXR1, ANXA3, AOPEP,
APC, APH1B, APLP2, APOBEC4, APP, APPBP2, ARFGEF1, ARFGEF3, ARG2, ARHGAP15, ARHGAP17, ARHGAP18, ARHGAP20, ARHGAP26, ARHGAP31, ARHGEF3, ARHGEF9, ARL14EP, ARL4C, ARL5B, ARLN, ARMCX1, ARMH4, ARPP21, ARSB,
ASB13, ASCL1, ASPH, ASTN1, ASTN2, ATAD2, ATF2, ATG3, ATL1, ATP1B1, ATP1B2, ATP2A2, ATP2B1, ATP2B2, ATP2C1, ATP6V0A1, ATP6V0E2, ATP6V1A, ATP6V1C1, ATP6V1D, ATP6V1G2, ATRN, ATXN1, ATXN3, B2M,
B3GALT2, B4GALT6, B4GAT1, BACE2, BARX2, BBS5, BCHE, BCL2, BDNF, BLTP1, BLTP3B, BLZF1, BMAL2, BNIP3, BORCS7, BRAF, BRDT, BRINP1, BTBD3, BTBD8, C11orf52, C11orf87, C12orf75, C1GALT1, C1orf115,
C1orf216, C2CD2, C8orf34, CA10, CA2, CA7, CACNA1C, CACNA1I, CACNA1S, CACNA2D1, CACNB2, CACNB4, CACNG3, CACNG5, CADM2, CADPS, CADPS2, CALHM5, CALM1, CAMK1D, CAMK2A, CAMK2G, CAMK2N1, CAMK4, CAMTA1,
CAP2, CARF, CBX4, CBX6, CCDC148, CCDC80, CCDC85A, CCK, CCNE1, CCNG1, CCNH, CCNJL, CCSAP, CD164, CD44, CD47, CD93, CDC40, CDC42SE2, CDH11, CDH12, CDH20, CDH6, CDH7, CDH8,
CDK15, CDK17, CDKL1, CDKL5, CDSN, CFAP144, CFAP210, CFAP54, CFAP69, CHAC2, CHCHD10, CHD9, CHGB, CHIC1, CHM, CHN1, CHN2, CHRM1, CHRM3, CHRNA4, CHST1, CHST2, CHSY3, CHTOP, CIBAR1,
CIT, CITED2, CLASP2, CLCN3, CLDN12, CLIP4, CLOCK, CLTC, CLU, CLVS1, CLVS2, CLXN, CMTM4, CNIH1, CNKSR2, CNOT6L, CNPY1, CNTN1, CNTN3, CNTNAP1, CNTNAP2, CNTNAP5, COCH, COL6A3, COL6A6,
COL8A1, CORIN, CPD, CPE, CPEB3, CPEB4, CPNE6, CPOX, CRACDL, CRB2, CREG2, CRHR1, CRTAC1, CRYAB, CSGALNACT1, CSMD1, CSMD3, CSTF2, CTNNA3, CTSL, CTTNBP2, CUBN, CUX1, CWH43, CX3CL1,
CYLD, CYRIA, CYTH1, DACT2, DAPK2, DBNDD2, DCBLD2, DCDC2, DCUN1D3, DCUN1D4, DEK, DENND4A, DENND5B, DGKB, DIP2B, DIRAS2, DIXDC1, DLAT, DLEU7, DLG1, DLG3, DLGAP2, DMRTB1, DNAJB14, DNAJB9,
DNAJC15, DNAJC27, DNM1L, DNMT3A, DOCK5, DPP10, DRC1, DRP2, DSTYK, DTWD2, DUSP22, DUSP5, DUSP6, DZANK1, EDIL3, EFCAB3, EFNA5, EFR3A, EGR1, EGR3, EGR4, EHF, ELAVL4, ELK3, ELK4,
EMC4, EMC7, EMC9, EML6, EMX2, ENO2, ENPP2, ENPP4, ENPP5, EPB41L2, EPB41L3, EPB41L4B, EPHA4, EPHB1, EPHB3, EPHX4, EPM2A, EPN3, EPS15, ERI2, ERMP1, ERO1A, ESRRG, ESYT2, ETNK1,
EVI2A, EVI5, EXD2, EXPH5, EXTL2, FAIM2, FAM120C, FAM131A, FAM135A, FAM135B, FAM163A, FAM163B, FAM169A, FAM171B, FAM174A, FAM229B, FAM241A, FAM81A, FBXL16, FBXL17, FBXL2, FBXW7, FGF12, FGF14, FGF9,
FGFR1OP2, FGFR2, FHIP1B, FILIP1, FKTN, FLRT3, FMN1, FNDC5, FRMPD4, FRRS1L, FSTL1, FUOM, FXYD5, FXYD7, FZD10, FZD3, GABRA1, GABRA2, GABRA4, GABRB1, GABRB2, GABRB3, GABRG2, GALC, GALNT1,
GALNT13, GAS2, GBE1, GCNT2, GDA, GHITM, GJD2, GLCCI1, GLP2R, GLRA3, GLRB, GLRX, GLT1D1, GNB5, GOLGA4, GOLPH3, GOPC, GPATCH11, GPCPD1, GPM6B, GPR137C, GPR155, GPR158, GPR21, GPR22,
GPR26, GPR6, GPR61, GPR88, GPRASP1, GPRASP3, GPRIN3, GRB10, GRIA1, GRIA3, GRID1, GRIK1, GRIN2A, GRIN2B, GRM1, GRM7, GTF2B, GUCA2A, GUCY1A2, HACD2, HCCS, HECTD2, HECW2, HELZ, HERC3,
HERC6, HHIP, HIF1A, HIF3A, HIGD1A, HIPK3, HLF, HNMT, HPRT1, HRH1, HS2ST1, HS3ST1, HS3ST4, HS3ST5, HS6ST3, HSD11B1, HSD17B11, HSPA12A, HSPA4L, HSPB2, HTR1A, HUS1, HYCC2, IDE, IDH3A,
IER5, IFT57, IGFBP5, IGIP, IGSF9B, IKZF4, IL1RAP, IL1RAPL1, IL2RB, IL34, ILDR2, IMPACT, IMPG1, INAFM2, ING2, INKA2, INPP1, INPP5D, INSYN2B, INTS13, INTS6L, IPO11, IQUB, IREB2, ITGA7,
ITGA8, ITGB3, ITGB8, ITGBL1, ITM2B, ITM2C, ITPRID2, JAG1, KALRN, KAT2B, KBTBD11, KCNA2, KCNA4, KCNB1, KCND2, KCNF1, KCNH5, KCNH7, KCNIP2, KCNJ3, KCNJ9, KCNK4, KCNMA1, KCNQ5, KCNS2,
KCNT1, KCNT2, KCNV1, KCTD16, KCTD8, KIAA1217, KIF5C, KITLG, KLF9, KLHDC1, KLHDC8A, KLHL13, KLHL32, KPNA3, KRT20, KRT222, L3MBTL3, LAMA4, LAYN, LCLAT1, LEFTY2, LGI1, LGI2, LGI3, LHFPL2,
LIFR, LIN7A, LIN7B, LINGO2, LMBRD1, LMBRD2, LMLN, LMO4, LNPK, LNX1, LPAR1, LRBA, LRP12, LRRC28, LRRC4, LRRC4C, LRRC55, LRRC7, LRRC8B, LRRC8C, LRRN1, LRRTM2, LRRTM3, LRTM2, LSM11,
LTA4H, LUZP1, LYNX1, LYPD1, LYPD6, LYPD6B, LYSMD2, LYSMD3, LZTFL1, MAL2, MAMDC2, MAN1C1, MAN2A1, MANBA, MAP2K1, MAP2K4, MAP2K5-DT, MAP3K20, MAP3K5, MAP6D1, MAP7D2, MAPK1, MAPK9, MARCHF1, MARCHF3,
MARK1, MB21D2, MBD5, MBNL1, MBNL2, MCC, MCTP1, MCU, MDGA1, MDH1, MED14, MEF2A, MEF2C, MEGF9, MFAP3, MFAP3L, MFSD6, MIA2, MIB1, MICU1, MID2, MIGA1, MINAR1, MINDY3, MKKS,
MKX, MOSMO, MPC1, MPC2, MPG, MPHOSPH9, MPP2, MPP7, MPV17L, MRTFB, MSI2, MSL3, MSRB2, MTARC2, MTFP1, MTHFS, MTR, MTUS2, MYADM, MYF6, MYLIP, MYLK, MYO1B, MYO5C, MYRFL,
NAAA, NAB1, NABP1, NALCN, NALF1, NANP, NAP1L2, NAP1L3, NAP1L5, NAPB, NAPG, NAV1, NAV3, NBDY, NBN, NCALD, NCAM2, NCEH1, NCKAP1, NCOA7, NDFIP1, NDFIP2, NDRG3, NDRG4, NEB,
NEBL, NECAB3, NECTIN3, NEGR1, NET1, NETO2, NEUROD4, NGEF, NHLH1, NIBAN1, NIM1K, NIPA1, NKAIN4, NKAPD1, NKIRAS1, NKX3-1, NLGN3, NLK, NOCT, NOS1, NOVA1, NPFFR2, NPNT, NPTN, NR1D2,
NR3C1, NR3C2, NR6A1, NRCAM, NRIP3, NRSN1, NRXN1, NRXN3, NSF, NSMCE3, NSUN7, NTM, NUFIP2, NUP93, NXPH2, NXT2, NYAP2, OLA1, OLFML2A, OMG, OPRD1, OPRM1, OR14J1, OR2C1, OR51C1,
OR51E2, OSBPL1A, OSGIN2, OSTN, OTULINL, OXR1, P3H2, PABPC5, PACSIN1, PACSIN2, PAK5, PALM2AKAP2, PAMR1, PAOX, PAPPA, PARD3B, PARM1, PARVA, PCDH10, PCDH11X, PCDH20, PCDH7, PCDH9, PCDHA12, PCDHB14,
PCDHB15, PCDHGC5, PCGF5, PCMTD2, PCNX1, PCP4, PCSK1, PCSK2, PDE1A, PDE1C, PDE7B, PDE8B, PDGFB, PDHA1, PDPN, PDS5B, PDZRN3, PEG10, PER3, PERP, PGM2L1, PHF10, PHLDA1, PHYHIP, PHYHIPL,
PIAS1, PIGG, PIGH, PIGK, PIK3CB, PITPNC1, PKIB, PKN2, PKNOX2, PLAAT1, PLAGL1, PLCB1, PLCE1, PLCXD2, PLD3, PLD5, PLEKHB2, PLEKHH2, PLEKHM3, PLPPR4, PLXDC2, PLXNA1, PNMA2, PNMA3, PNPLA1,
POSTN, POU3F2, POU6F1, PPEF1, PPFIBP1, PPIL6, PPM1A, PPM1E, PPM1K, PPM1L, PPP1R42, PPP2R5E, PPP3CA, PPP3R1, PPP6C, PPTC7, PRICKLE2, PRKACB, PRKCA, PRKCB, PRKCG, PROS1, PRPS2, PRR16, PRRX1,
PRSS35, PRUNE2, PSD3, PSRC1, PTAR1, PTCHD1, PTCHD4, PTER, PTGER3, PTK2B, PTPN21, PTPN3, PTPRM, PTTG1, PUM3, PURA, PURB, PURG, PYGM, QTMAN, R3HDM1, R3HDM2, RAB11FIP2, RAB27A, RAB27B,
RAB3C, RAB3GAP2, RAP1GDS1, RAPH1, RARS2, RASAL1, RASD2, RASGEF1A, RASGEF1B, RASL10A, RASL11B, RASSF3, RCAN2, RCN2, REL, RETREG1, RFX3, RGCC, RGL1, RGS13, RGS4, RGS7BP, RIMS1, RIMS2, RIPOR2,
RMND5A, RNF112, RNF133, RNF14, RNF144B, RNF146, RNF148, RNF169, RNF6, ROBO2, RORA, RPE, RPRML, RPS6KA2, RSAD1, RSBN1L, RTKN2, RUNX2, RWDD2A, RXFP1, RYR2, S100A6, SAMD11, SAMD4A, SAMD5,
SASH1, SCAI, SCG2, SCG5, SCN1A, SCN2A, SCN2B, SCN3A, SCN8A, SDHD, SEC62, SEL1L3, SELENOF, SELENOT, SEMA3D, SEMA6A, SEMA6D, SEMA7A, SERINC1, SERINC3, SERINC5, SFMBT1, SFMBT2, SFXN5, SGCB,
SGCD, SGIP1, SGK3, SGTB, SH3BGRL2, SH3RF3, SHFL, SHISA6, SHROOM2, SIDT1, SIPA1L1, SIPA1L2, SIRPA, SLC12A5, SLC13A5, SLC16A14, SLC16A7, SLC17A6, SLC17A7, SLC18A2, SLC1A2, SLC22A3, SLC24A2, SLC24A4, SLC25A16,
SLC25A27, SLC25A3, SLC25A37, SLC25A5, SLC26A8, SLC2A3, SLC30A3, SLC30A5, SLC35A3, SLC35G2, SLC38A6, SLC40A1, SLC44A1, SLC4A10, SLC4A4, SLC4A5, SLC60A1, SLC6A4, SLC6A7, SLC6A9, SLC8A2, SLC9A7, SLIT2, SLITRK2, SLITRK3,
SLITRK4, SLMAP, SLTM, SMAD9, SMAP1, SMIM17, SMPDL3A, SNAP25, SNAP91, SNCA, SNRPN, SNTG1, SNX25, SNX9, SOAT1, SOD2, SORBS2, SORCS2, SORL1, SPACA6, SPARCL1, SPATA13, SPATA2L, SPATA7, SPATS2L,
SPHKAP, SPOCK3, SPOPL, SPRN, SRPK1, SS18L2, SSR1, SSTR2, SSTR3, SSX2IP, ST3GAL6, ST8SIA3, STC1, STRBP, STRIP2, STXBP4, STXBP5, STXBP5L, STXBP6, SUCLA2, SUGT1, SUSD1, SUSD5, SV2A, SV2B,
SV2C, SVIL, SYCP2, SYCP3, SYN2, SYNDIG1, SYNE1, SYNGR1, SYNJ1, SYNM, SYNPR, SYP, SYT1, SYT11, SYT13, SYTL2, TACC1, TACR1, TACR3, TAF3, TAF4B, TAF9B, TARS3, TASP1, TBATA,
TBC1D30, TCF12, TDP2, TENM3, TENM4, TENT5A, TET1, THBD, THEMIS, THY1, TIAM1, TIGD2, TIMM17A, TIMP4, TJP1, TLCD4, TLL1, TLN2, TM4SF1, TMEM126A, TMEM126B, TMEM132B, TMEM132D, TMEM135, TMEM144,
TMEM14A, TMEM169, TMEM178A, TMEM178B, TMEM196, TMEM210, TMEM215, TMEM240, TMEM245, TMEM255A, TMEM33, TMEM38B, TMEM47, TMEM59, TMEM64, TMEM65, TMEM91, TMF1, TMIE, TMPRSS7, TMTC1, TMX2, TNMD, TNRC6B, TOB1,
TOGARAM1, TPBG, TPH2, TPM1, TPPP, TRANK1, TRHDE, TRIB2, TRIL, TRIM17, TRIM32, TRIM66, TRIM9, TRPC1, TRPC3, TRPM4, TRPS1, TSEN15, TSHZ3, TSPAN7, TSPAN9, TSPYL4, TTC19, TTC21B, TTC6,
TTC7B, TTLL7, TTYH1, TUNAR, TXNDC16, TYW5, UAP1, UBE2A, UBE2B, UBE2E2, UBL3, UBQLN2, UBR3, UBXN10, UBXN2A, UBXN8, UGGT2, UNC5D, UNC80, URI1, USH2A, USP2, USP25, USP29, USP45,
UTRN, UTS2B, UXS1, VAMP2, VAT1L, VIPR1, VLDLR, VMP1, VOPP1, VPS13A, VPS13B, VPS13C, VSIG2, VSNL1, VSTM2B, VXN, WAC, WASF1, WDR35, WIPF3, WLS, WNT9A, XIAP, XKR6, YIPF4,
YIPF5, YPEL2, YTHDC2, ZBTB16, ZBTB4, ZDHHC21, ZFHX4, ZFR, ZHX1, ZMAT4, ZNF24, ZNF248, ZNF260, ZNF365, ZNF521, ZNF582, ZNF644, ZNF672, ZNF703, ZNF770, ZRANB2

Decreased expression (1474):
AACS, AATF, ABCA7, ABCA9, ABCC4, ABHD17C, ABLIM1, ABLIM3, ACAA2, ACACA, ACAN, ACLY, ACTB, ACTG1, ACTR3, ACVR1, ADAM19, ADAMTS14, ADAMTS20, ADAMTS4, ADAMTS7, ADAMTSL1, ADAMTSL3, ADCY5, ADD1,
ADD2, ADGRG3, ADGRL2, ADH5, ADNP, AEN, AFAP1, AFAP1L2, AFDN, AFF3, AGL, AGO4, AHNAK2, AHRR, AIF1L, AKAP12, AKAP13, AKAP9, AKNA, AKT1, ALDH1L2, ALDH4A1, AMDHD1, AMER2, AMOTL1,
AMOTL2, AMZ2, ANAPC1, ANAPC4, ANK1, ANK2, ANKRD10, ANKRD13B, ANKRD44, ANKRD55, ANKRD6, ANO3, ANP32E, AP1G2, AP1M1, AP1S2, AQP9, ARHGAP21, ARHGAP28, ARHGAP29, ARHGAP35, ARHGAP42, ARHGEF1, ARHGEF26, ARHGEF7,
ARID1A, ARID5B, ARL8A, ARMC10, ARMCX6, ARNT2, ARPC5, ASAP2, ASIC2, ASXL3, ATAT1, ATIC, ATM, ATP10B, ATP2B4, ATP8A1, ATP8A2, ATXN2L, AUTS2, AVPR1A, B3GAT1, B3GLCT, B3GNT5, BACC1, BACH2,
BAHCC1, BANF1, BARD1, BBC3, BBX, BCAS1, BCL11A, BCL11B, BCL6, BCL6B, BCL7C, BCL9, BCORL1, BEND6, BEX4, BHLHE22, BHLHE40, BICD2, BLCAP, BMAL1, BMI1, BMPR1B, BNIP2, BNIP3L, BRD10,
BROX, BRPF1, BTBD7, BZW2, C14orf132, C18orf54, C1orf198, C1orf21, C4orf54, C5orf34, CACHD1, CACNA1H, CACNB3, CACNG4, CAD, CADM1, CALCRL, CALN1, CAMK1G, CAMSAP1, CANX, CAPN7, CAPRIN1, CARHSP1, CARMIL3,
CARTPT, CASKIN2, CASP3, CAV1, CAVIN4, CBFB, CBLC, CBS, CBX1, CCAR2, CCBE1, CCDC102A, CCDC171, CCDC34, CCDC6, CCDC71L, CCDC88C, CCN4, CCND1, CCND2, CCT2, CCT3, CCT4, CCT6A, CD24,
CD55, CDC42BPG, CDC42EP4, CDC5L, CDH10, CDH13, CDH18, CDH2, CDH4, CDH9, CDHR1, CDK4, CDKL3, CDKN1A, CDKN1B, CDKN1C, CDR2, CDV3, CEBPZ, CELSR3, CENPT, CENPX, CEP112, CEP170, CEP192,
CEP41, CEP57, CERS2, CERS6, CFL1, CHAF1A, CHD1, CHDH, CHFR, CHL1, CHRM2, CHRNA5, CHST10, CHST11, CHST15, CHSY1, CILK1, CIRBP, CIZ1, CKAP5, CLASP1, CLCN6, CLDN3, CLIC4, CLIP2,
CMAS, CMTM3, CMYA5, CNN3, CNOT6, CNTN5, COA5, COBL, COL11A1, COL12A1, COL15A1, COL23A1, COL24A1, COL4A1, COMMD7, COPA, COPB2, CORO1C, COTL1, CPLANE1, CPLX2, CPNE2, CPSF3, CRACD, CRAMP1,
CRIM1, CRIP1, CRMP1, CRYM, CSNK1E, CSRNP3, CSRP2, CTBP2, CTC1, CTNNA2, CTNNB1, CTNNBIP1, CYB5B, CYP20A1, CYP2U1, CYP51A1, DAAM1, DAB1, DAB2IP, DACT1, DAP3, DAPK1, DBI, DCHS1, DCLK2,
DCTD, DCX, DDAH1, DDAH2, DDI2, DDX21, DDX6, DENND2B, DGKA, DGKH, DHRS3, DHTKD1, DHX57, DHX9, DIAPH1, DIAPH3, DIS3, DLG5, DLGAP1, DLX1, DLX2, DNAAF1, DNAAF9, DNAH8, DNAJC11,
DNAJC2, DNAJC5, DNASE1, DNM2, DNM3, DNMT1, DOC2B, DOCK11, DOCK3, DOCK7, DOK4, DOK5, DPF1, DPYSL2, DPYSL3, DPYSL5, DRAXIN, DSC3, DSCAML1, DST, DTX4, DUSP11, DUSP15, DUSP18, DYNC1I2,
DYRK1A, DYRK2, DZIP1, EDARADD, EDNRA, EEF1A1, EEF1B2, EEF1G, EEF2, EEIG2, EFNA3, EFNB1, EFNB2, EFR3B, EGFL6, EGLN3, EHMT1, EIF2AK3, EIF2S2, EIF3F, EIF3K, EIF4A1, EIF4B, EIF4EBP2, EIF4G2,
ELAC2, ELAVL1, ELAVL3, ELF1, ELF2, ELFN1, ELOA, ELOVL2, ELOVL6, EML1, ENC1, ENDOV, EP400, EPB41, EPB41L5, EPC1, EPHA3, EPHA5, EPHA7, EPHB4, EPRS1, EPS8, ERBB4, ERLIN2, ERMN,
ETV5, EVI5L, EXOC1, EXOC3L1, EXOC6, EXOC6B, EZH2, F2R, FABP5, FADS2, FAM107B, FAM110A, FAM117B, FAM131C, FAM13C, FAM174B, FAM193A, FAM20C, FAM32A, FAM78B, FARP1, FARSB, FASN, FAT1, FBLN1,
FBN2, FBRSL1, FBXO21, FBXO45, FCHSD2, FDFT1, FDPS, FER, FEZ2, FEZF2, FGF11, FGF13, FHIP2A, FHL2, FLII, FLNA, FLRT1, FMNL2, FN1, FNBP1L, FNDC1, FNIP2, FOS, FOXG1, FOXO1,
FOXP2, FPGS, FREM2, FRMD4A, FRMPD3, FRYL, FSAF1, FST, FTSJ3, FUT4, FZD1, FZD4, FZD8, FZD9, G6PD, GAB1, GAB2, GABRG3, GALNT14, GALNT17, GALNT7, GALNTL6, GAP43, GAREM2, GAS1,
GATAD2A, GDPD5, GEMIN4, GFOD2, GFPT1, GFRA1, GIPC1, GIPR, GJA10, GJD3, GLB1L, GLB1L2, GLE1, GLRA2, GLUD1, GMIP, GMPS, GNA12, GNA13, GNAL, GNG12, GNG2, GNG7, GNL3, GOLIM4,
GOLM1, GPAM, GPC2, GPC4, GPD1L, GPR149, GPR161, GPR27, GPR37, GPR85, GPRC5B, GPRIN2, GPX1, GRIA4, GRID2, GRIK2, GRIK3, GRIN3A, GRIP1, GRM8, GSDME, GSR, GTF2IRD1, GUCY1A1, H1-8,
H2AZ1, H3-3A, H3-3B, H3C13, HAS2, HAUS7, HBEGF, HCN1, HDAC2, HDIP1, HEATR1, HEATR5A, HEATR6, HEY1, HIP1, HIP1R, HIPK2, HIVEP1, HMGB2, HMGB3, HMGCR, HMGCS1, HMGN1, HNRNPA1, HNRNPAB,
HNRNPF, HNRNPM, HP1BP3, HS6ST2, HSD17B12, HSD17B7, HSP90AB1, HSPG2, HTR1F, HUNK, HYCC1, ICE1, ID2, ID4, IDH1, IDH2, IDI1, IDNK, IFNAR1, IFT140, IFT81, IGDCC4, IGF2BP1, IGF2BP2, IGF2BP3,
IGFBP2, IGFBPL1, IGSF21, IGSF3, IGSF9, IKZF2, ILF3, ING1, INHBA, INHBB, INKA1, INPP5K, INPPL1, INSIG1, INSR, INTS2, IPMK, IPO5, IRF2BPL, IRF7, IRGQ, IRS2, ISLR2, ISOC1, ITGA6,
ITGB7, ITPR1, ITPRID1, ITPRIPL1, ITSN1, JADE1, JADE3, JAK2, JAKMIP3, JMJD1C, JPT1, JPT2, JUN, JUP, KCNA1, KCND3, KCNIP1, KCNJ12, KCNJ2, KCNQ4, KCP, KCTD10, KCTD12, KCTD15, KDM1A,
KDM2B, KDM3A, KDM5B, KHDRBS1, KHDRBS3, KIAA0408, KIAA0930, KIAA1549, KIAA1549L, KIDINS220, KIF13B, KIF26A, KIF26B, KIRREL3, KIT, KLF11, KLF12, KLF3, KLF6, KLF7, KLHL1, KLHL14, KLHL25, KLHL29, KLHL5,
KMT2C, KMT5B, KMT5C, KPNB1, KTN1, KYNU, LAMA1, LAMA3, LAMB1, LAMC1, LANCL3, LATS1, LATS2, LCA5, LDB2, LDLR, LDLRAD3, LEPROT, LHX2, LHX6, LIAT1, LIMCH1, LIX1, LIX1L, LLGL1,
LMBR1L, LMNB1, LMO1, LMO3, LMO7, LNX2, LOC728392, LONRF1, LPAR2, LPCAT1, LPP, LRATD2, LRCH4, LRFN5, LRRC20, LRRC3B, LRRC59, LRRC75B, LRRN3, LSAMP, LSM14B, LSP1, LSS, LUM, LUZP2,
LZIC, LZTS1, MACF1, MACO1, MACROD2, MACROH2A1, MACROH2A2, MAD2L2, MAF, MAML2, MAML3, MAP1B, MAP1LC3B, MAP2K6, MAP3K9, MAP4, MAP4K4, MAP6, MAP9, MAPKAPK2, MAPRE1, MAPT, MARCHF4, MARCHF8, MARCHF9,
MARCKSL1, MARS1, MASP1, MAST2, MAST4, MATCAP1, MBD6, MBOAT1, MBOAT2, MCF2L, MCL1, MCMBP, MCTP2, MDN1, MECP2, MED12, MED13, MED30, MEGF10, MEIOSIN, MEIS2, MEX3A, MEX3B, MICALL1, MIDN,
MIMS1, MINDY1, MLH1, MLLT3, MMP11, MMP14, MMP15, MN1, MNT, MOB3A, MORC2, MORC4, MORN4, MPDZ, MPP3, MPPED1, MPV17L2, MRE11, MSANTD2, MSI1, MTAP, MTCL3, MTHFD2, MTSS1, MTSS2,
MTURN, MUC15, MVD, MXD4, MYBBP1A, MYC, MYCL, MYH15, MYO19, MYO1C, MYO9B, MYOF, MYT1L, N4BP2, NAA35, NACA, NANS, NAP1L4, NBEA, NCAM1, NCAN, NCKAP5, NDRG1, NDRG2, NEDD4L,
NEDD9, NEK3, NEK9, NELL2, NEO1, NES, NETO1, NEUROD6, NF2, NFE2L3, NFIA, NFIB, NFIX, NFYA, NHSL1, NIBAN2, NIFK, NIN, NKAIN1, NKAIN2, NKAIN3, NKD2, NLN, NMNAT2, NMT2,
NNT, NOA1, NOC2L, NOL4L, NOL8, NOL9, NOLC1, NONO, NOP14, NOX4, NPAS2, NPC1, NPC2, NPEPPS, NPHP3, NPM1, NPPA, NPR3, NPY, NPY1R, NR4A3, NREP, NRIP1, NRP1, NSA2,
NSD2, NSDHL, NSFL1C, NSG1, NSUN2, NT5DC2, NTRK3, NUAK1, NUDT4, NUP107, NUP188, NUP205, NUP88, NXF1, NXN, NXPH1, NXPH3, NXPH4, NYAP1, OARD1, OBI1, ODC1, OFD1, OGA, OLFM3,
OLIG1, OMA1, ONECUT2, ORC3, OTX1, P4HB, PA2G4, PABPC1, PABPC4, PACC1, PACS2, PAFAH1B3, PAG1, PAIP2B, PAK2, PALD1, PALS2, PANX1, PAPPA2, PAPSS1, PARD3, PARP11, PBRM1, PBX1, PCDH15,
PCDH17, PCDH18, PCDH19, PCDH8, PCGF2, PCSK5, PCYT1A, PCYT1B, PDAP1, PDCD11, PDCL3, PDE10A, PDE5A, PDGFC, PDGFRA, PDIA6, PDP2, PDS5A, PDZD4, PEBP1, PELI1, PELI2, PER2, PFAS, PFKFB3,
PFKFB4, PGD, PGM3, PGRMC2, PHACTR4, PHC1, PHF13, PHF21A, PHF6, PHLDB1, PI4K2B, PID1, PIDD1, PIK3CA, PIK3CD, PIK3CG, PIK3R1, PIK3R3, PIP4K2A, PIP4K2B, PKN1, PKNOX1, PLA2G4E, PLB1, PLCB3,
PLCD1, PLCG1, PLCG2, PLCH2, PLEKHA5, PLEKHG1, PLEKHG2, PLK2, PLOD3, PLPP3, PLPPR1, PLPPR5, PLS3, PLXNA3, PLXNB1, PLXNB2, PLXNC1, PLXND1, POC1B, PODN, PODXL, POGK, POGZ, POLM, POLR1D,
POLR2A, POLR2B, POLR3K, POU2F2, PPFIA1, PPHLN1, PPM1H, PPP1R14B, PPP1R16B, PPP2R1B, PPP2R3A, PPP4R1, PRAG1, PRDM2, PREX1, PRKAG2, PRKAR2B, PRKCD, PRKCH, PRKD3, PRMT1, PRMT2, PRNP, PROKR2, PRPF8,
PRPSAP2, PRR18, PRRC1, PSD2, PSMC5, PSMD1, PSMD2, PSME3IP1, PSMG1, PTGFRN, PTK2, PTMA, PTMS, PTOV1, PTP4A1, PTPN1, PTPN13, PTPN23, PTPN5, PTPN9, PTPRK, PTPRO, PTPRT, PTPRZ1, PUS7,
PWP1, PXDN, PXN, PYCR1, PYGO1, QKI, QRICH1, QSER1, RAB22A, RAB31, RAB33A, RAB33B, RAB3D, RAB5C, RABEP1, RAC3, RACK1, RAD50, RAD54L2, RAE1, RAI14, RALGPS1, RALGPS2, RALY, RAP2A,
RARB, RARS1, RASEF, RASGRF2, RASSF2, RBFOX1, RBFOX2, RBM15B, RBM22, RBM6, RBMS1, RBMS2, RCAN3, RCBTB1, RCBTB2, RCC2, RCN1, REEP1, REEP3, REEP6, RELN, REST, REV3L, RFX7, RGMA,
RGMB, RGS12, RGS9, RHOBTB1, RHOBTB3, RHOU, RIC8A, RIMS3, RLBP1, RMC1, RND2, RNF24, RNMT, ROBO1, RORB, RPL10, RPL11, RPL15, RPL18A, RPL21, RPL22, RPL23, RPL23A, RPL24, RPL30,
RPL31, RPL32, RPL34, RPL36A, RPL37A, RPL38, RPL39, RPL4, RPL8, RPL9, RPLP0, RPLP1, RPLP2, RPRM, RPS11, RPS14, RPS15A, RPS16, RPS17, RPS2, RPS20, RPS23, RPS24, RPS25, RPS26,
RPS3, RPS3A, RPS4X, RPS6, RPS6KA6, RPS9, RPSA, RRN3, RRP1B, RTEL1, RUNX1T1, RYK, RYR1, RYR3, S100A10, SANBR, SAP30, SART3, SATB2, SBF2, SBK1, SC5D, SCCPDH, SCN3B, SCN9A,
SCPEP1, SCRIB, SCRT2, SCUBE1, SCUBE3, SCYL2, SEC24D, SEMA3C, SEMA3E, SEMA4C, SEMA4G, SEPTIN11, SEPTIN3, SEPTIN9, SERF1B, SERPINI1, SERTAD4, SERTM1, SERTM2, SET, SETBP1, SETD7, SETDB1, SETDB2, SEZ6,
SF3B3, SFPQ, SFRP1, SFRP4, SFSWAP, SFXN1, SGPL1, SGSM2, SH2D4B, SH3BGRL3, SH3BP2, SH3BP4, SH3BP5, SH3GLB1, SH3PXD2A, SH3RF1, SH3YL1, SHC3, SHISA2, SHISA9, SHTN1, SIK1, SIN3A, SKAP2, SLA,
SLC12A2, SLC12A7, SLC16A2, SLC18A1, SLC1A4, SLC22A23, SLC25A1, SLC29A1, SLC29A3, SLC30A10, SLC35F1, SLC35F2, SLC35F4, SLC37A1, SLC38A1, SLC38A2, SLC39A6, SLC6A15, SLC7A14, SLC7A2, SLC7A5, SLC8A3, SLCO3A1, SLK, SMAD1,
SMAD2, SMAD3, SMAD4, SMAD5, SMARCC1, SMARCC2, SMC3, SMCHD1, SMIM36, SMOC1, SMS, SMURF1, SMURF2, SMYD3, SNAP29, SNAPC4, SNRPG, SNU13, SNX12, SNX18, SNX27, SNX6, SOX11, SOX12, SOX4,
SOX5, SOX6, SPARC, SPAST, SPATA31F3, SPEF1, SPIDR, SPIRE1, SPNS1, SPNS2, SPON1, SPRED2, SPRED3, SPRY4, SPSB4, SQLE, SREBF2, SRGAP1, SRGAP2, SRL, SRM, SRRM4, SSBP2, SSBP3, SSH2,
SSR3, SSRP1, ST3GAL1, ST6GAL1, ST6GAL2, ST8SIA2, ST8SIA4, STAB2, STAM2, STARD9, STAT2, STBD1, STK32A, STK32B, STK32C, STK36, STK38, STK4, STMN1, STMN4, STMP1, STOX2, STT3B, STUM, SULF2,
SUMO3, SUPT16H, SVBP, SYBU, SYNE2, SYPL2, SYT6, SYT9, SZT2, TAB3, TACR2, TADA3, TAF4, TAGLN2, TASOR2, TATDN2, TAX1BP3, TBC1D12, TBC1D14, TBC1D16, TBC1D24, TBC1D9, TBCD, TBR1, TBX2,
TCERG1, TCERG1L, TCF3, TCP1, TDG, TDRD3, TDRD7, TEAD1, TEAD4, TELO2, TENM1, TES, TGFA, TGFB2, TGFBR1, TGM1, THBS3, THRAP3, THUMPD1, TIAM2, TIMM29, TIMP3, TIPARP, TLE3, TLE4,
TMEM108, TMEM131L, TMEM132E, TMEM150A, TMEM163, TMEM44, TMEM74, TMEM74B, TMSB4X, TNFSF13, TNIP2, TNPO1, TNPO3, TOM1L2, TOP2B, TOPBP1, TOX3, TP53BP1, TP53BP2, TP53I11, TPM3, TPM4, TPR, TRAFD1, TRAIP,
TRIM2, TRIM24, TRIM27, TRIM28, TRIM36, TRIM59, TRIM67, TRMT9B, TRPC4, TRPC5, TRPT1, TSC1, TSKU, TSPAN11, TSPAN5, TTC28, TTC39C, TTC9C, TTLL4, TUB, TUBA1A, TUBB, TUBB3, TULP4, TVP23A,
TXNRD1, UACA, UBA2, UBALD2, UBASH3B, UBE2I, UBE2L3, UBFD1, UBL5, UBP1, UCP2, UGP2, ULK2, UNC13B, UNC13C, UNC5C, UPF3B, USP1, USP10, USP11, USP22, USP24, USP35, USP47, USP49,
UTP25, UTP6, VAC14, VANGL2, VASH2, VASP, VAV2, VAV3, VCAN, VENTX, VEZF1, VHL, VIM, VPS26B, VPS33B, VRK1, VWC2L, WARS2, WASF2, WASHC2C, WDR13, WDR43, WDR46, WDR83OS, WNK3,
WNT7B, WSB2, WWP1, XKR7, XPA, XPR1, XYLT1, YBX1, YES1, YKT6, YPEL5, YTHDF2, YWHAG, ZBED4, ZBTB1, ZBTB10, ZBTB12, ZBTB18, ZBTB5, ZBTB6, ZC3H18, ZCCHC12, ZCCHC2, ZEB2, ZFP41,
ZFP57, ZFTA, ZMYM3, ZMYND19, ZNF184, ZNF318, ZNF319, ZNF462, ZNF518B, ZNF558, ZNF579, ZNF646, ZNF652, ZNF668, ZNF704, ZNF710, ZNF804A, ZNF827, ZNRF1, ZNRF2, ZPLD1, ZSCAN18, ZSCAN21, ZSWIM5
